Organism: Mus musculus
Source: Enrichr library Gene Perturbations from GEO
Set type: genes differentially expressed after knockdown, knockout, mutation or overexpression of the named gene
Resource: http://www.ncbi.nlm.nih.gov/geo/

Up-regulated or higher (170):
Ggt5, Serpina1c, Cirbp, Cks2, Nupr1, Ccl9, Capn6, GM19491, Dhrs3, Gm2a, C030026M15Rik, Aoc3, Hspb6, Tspo, Emc2, Cxcl12, Tuba1c, Sulf2, P3h2, Plaat3, Ptn, Gzme, Dpep1, Fam124a, Coa3,
Elobl, Sparcl1, Cyp2f2, D12Ertd673e, Plekhg6, Tnfrsf21, Cd1d1, Plekhn1, Kitl, Thbs2, Adgrf5, Abca8a, Gm2606, Mela, Agt, Kng1, Cavin2, Slc22a2, Nipsnap1, Man1a, Gm6030, Lce3f, Crlf1, Clu, Fxyd1,
Sned1, Cisd3, Mrps6, Mfap5, Sash1, Rarres2, Nat8, Frzb, 1700052M09Rik, Xlr, 2900054C01Rik, Arl6ip1, Vcam1, Ptgs1, 4933413J09Rik, Nrn1, Adh1, Il7, Wfdc12, Gas2, Rgs4, Plod3, Plk1, Steap4, Vegfc,
Rspo3, Mgst3, Lce1i, Igfbp4, Fgfrl1, Cox8c, Rab9, Lage3, Sbsn, Lpl, Mcts1, Otor, Stum, Hp, Gpm6b, Lrrn3, Ccn3, Chst7, Epas1, Ramp2, Acadm, Efemp2, Tmem86a, Gpx8, Vstm4,
Tlcd2, Kif20a, Fkbp6, Tcl1b3, G0s2, Ggh, Glul, Rtn4rl1, Pde3b, Ccnb2, Fbxw22, Plpp3, Rspo2, Amy1, Gpr162, Ltbp2, Tuba3a, Cd24a, Prl2c2, Cyp2d22, Matn2, Ces1d, 1500009L16Rik, Omg, Lrg1,
Hrct1, Gda, Ifngr1, Galnt16, Gzmd, Tmem37, Plin4, Fmo1, Cdc42ep2, Il15, Il1rn, Adcy7, Ube2c, Dio3os, Prss12, Cdc20, Ehd3, Sorcs2, Gm7334, Orm1, Angpt1, Birc5, Ccn5, Tnfsf11, D17H6S56E-5,
Tspan12, Naalad2, Sfrp1, Dusp22, Cfap46, Cdo1, Abi3bp, Rag2, Mcpt8, Enpep, Cebpa, Sorbs1, Mgst2, Ywhaz, Sult1a1, Ociad2, Adipoq, Rgcc, Tagln, Pcolce2

Down-regulated or lower (430):
1110002L01Rik, 1700085D22Rik, 1700086O06Rik, 1700100M05Rik, 2310047K21Rik, 2610019N06Rik, 2610300M13Rik, 2700079J08Rik, 2810455D13Rik, 2900093K20Rik, 3110027N22Rik, 3110035C09Rik, 4933411D12Rik, 9130024F11Rik, 9330199F22Rik, 9630010G10Rik, A130014A01Rik, A630072M18Rik, A730054J21Rik, A930035D04Rik, Acat3, Acsl3, Actn1, Adamts1, Adgra2,
Afap1l2, Agfg1, Ahnak2, Ahr, AI256396, Ak3, Alpl, Ankrd1, Ap4e1, Apcdd1, Apol9b, Aqp1, Aqp5, Armcx1, Arpc3, Astn1, Atp7a, AW046287, B130052P14Rik, B230337E12Rik, B330016D10Rik, B3gnt9, Baz1a, BC010981, BC022687,
Bcl2, Bhlhe40, Bmper, Brd2, Brinp3, Bst2, C1qtnf6, Calcb, Camk2n1, Casp8ap2, Cavin4, Cbfb, Cbll1, Ccn1, Ccn2, Ccn4, Ccne2, Ccnt1, Cd276, Cdc6, Cdk6, Cdk8, Celf5, Cemip, Cemip2,
Cep83, Clca1, Clcn4, Clec11a, Col11a1, Col4a5, Col8a1, Copg2, Cp, Cpa6, Cpeb1, Cpne2, Cpsf2, Csf2rb2, Csrp1, Cyp51, D030029J20Rik, D030063E12, Dancr, Dbt, Ddx19a, Ddx21, Dhcr7, Dhps, Dlgap4,
Dlx1, Dlx6os1, Dmp1, Dmxl2, Dnm3os, Dock5, Dpysl3, Dstyk, Dubr, Dusp4, Dusp6, E430010N07Rik, Eea1, Efna1, Egr1, Egr2, Egr3, Ehhadh, Eif2ak2, Elovl4, Emb, Eml1, Eno2, Ep300, Epha3,
Eps8, Etv6, Fabp5, Fam20c, Farp2, Fat1, Fbn2, Fbxo33, Fbxw7, Fgfr1, Fhod1, Fmod, Fn1, Fnip1, Fnip2, Fos, Foxd1, Foxf2, Frmd6, Fto, Gadd45a, Gadd45g, Gask1b, Gchfr, Gcnt1,
Gdnf, Gm12606, Gm15867, GM20309, GM3601, Gm3716, Gm46901, Gm8615, Gna13, Gpc4, Gpnmb, Gpr155, Gpt2, Grb10, Grb14, Gxylt2, H2ac19, H2ac23, H2bc21, Has2, Hk2, Hmox1, Hoxd8, Hsdl1, Ibsp,
Idi1, Ier2, Ifi27l2a, Ifi44, Ifit1, Igip, Il12rb1, Il33, Inf2, Insc, Iqschfp, Irgm1, Irgm2, Irx3, Irx5, Isg15, Itga10, Itga6, Itgbl1, Itprid2, Ivns1abp, Jazf1, Junb, Kcnk2, Kcnt2,
Kctd10, Kctd15, Khdrbs3, Kif26b, Sco1, Klf16, Klf4, Klhl2, Klhl30, Klhl42, Lama1, Lama4, Lamb2, Lig4, Lmo7, LOC100503611, LOC100504348, LOC100504423, LOC100504837, LOC106740, LOC497255, Lonrf1, Lrch2, Lrfn4, Lrp4,
Lrp8, Lrrc75a, Lrrc75b, Ltc4s, Mafg, Magi2, Manba, Max, Mboat1, Mbtps2, Mef2c, Megf10, Met, Mettl25, Mex3d, Mfhas1, Mir100hg, Mkx, Mmp14, Mreg, Msl2, Msmo1, Mtnap1, Mvd, Myh10,
Myo5a, Naa16, Nbeal1, Ncdn, Ncf4, Ndrg1, Ndrg4, Ndufaf4, Nexn, Nkd2, Nlrc5, Nol10, Myc, Nol8, Nolc1, Nop58, Nostrin, Npm3-ps1, Nrep, Nrg1, Nufip2, Nxpe4, Oasl2, Olfm1, Omd,
Otud1, P2ry10b, P4htm, Pacs2, Pak3, Pakap, Pappa2, Pard3, Parp8, Pbx3, Pcdh18, Pcdh19, Pcdhb21, Pcdhb22, Pcdhb3, Pde5a, Pde8a, Pdgfa, Pdgfd, Pdlim5, Pfas, Phex, Pik3r3, Pla2g7, Plac8,
Plce1, Plekhg4, Plekho1, Plxna2, Pnn, Porcn, Postn, Pprc1, Prex2, Prkdc, Prkg2, Prr5l, Ptbp3, Ptchd4, Ptgs2, Pth1r, Ptprd, Ptprg, Ptprv, Pura, Pus7, Pus7l, Rab20, Rab30, Rab4a,
Rap1gap, Rbak, Rbm19, Rcor1, Reep3, Rell1, Reps1, Rerg, Retreg1, Rfx7, Rhox5, Rin1, Rnf149, Rnf227, Ror2, Rrs1, S100b, Sall1, Sap30, Satb2, Sbk1, Sc5d, Sema3a, Sema4c, Septin5,
Serinc5, Sertad2, Sertad4, Setd1b, Setd5, Sinhcaf, Sipa1l3, Slc36a4, Slc41a2, Slc7a6os, Slco1a6, Slco3a1, Slfn8, Smim13, Smtn, Spata13, Spin4, Sqle, Srebf2, Srpx, Stard4, Susd6, Sybu, Tanc1, Taok3,
Tapt1, Tbx2, Tcf7, Tfap4, Tgfb2, Tgfb3, Tgtp1, Thoc2, Tlr1, Tmem121, Tmem170b, Tmem176a, Tmem176b, Tmem45a, Tnc, Tnfaip6, Tnfrsf11b, Tnfrsf19, Tnn, Tom1, Trib2, Trpv2, Tshz3, Tst, Tug1,
Twist1, Uggt2, Urb2, Usp18, Usp38, Usp46, Utp20, Vac14, Vldlr, Wasf1, Wif1, Wnt4, Xpnpep3, Xylb, Ythdc2, Zbed4, Zbtb41, Zc3h18, Zcchc14, Zcchc2, Zdhhc2, Zfhx3, Zfhx4, Zfp382, Zfp658,
Zfp709, Zfp862-ps, Zfy2, Zfyve26, Znhit6

Gene list: Pparg OE mouse GSE10192 sample 2732
Study: GSE10192
